Organism: Homo sapiens
Source: Harmonizome dataset CMAP Signatures of Differentially Expressed Genes for Small Molecules
Set type: small molecule perturbation
Association: gene-small molecule associations by differential expression of gene following small molecule perturbation
Measurement: gene expression by microarray

Increased expression (99):
ADAM22, ADCY2, ADCY7, ALPK1, ASB9, ATF6B, BAIAP2, BAZ1B, BMERB1, CAMK1, CASP1, CCNO, CDH6, CHST8, CNN1, CNOT4, CREBZF, CSPG5, CXCR2, CXCR4, DNAJB12, DTNA, DUSP1, EGFL7, EGFR,
EIF1, GLS2, GPR153, GSTA4, GYG2, HLA-F, HOXC8, HROB, HTR1E, IL27RA, IL4R, IRF2BP1, ISG20, ITGA3, ITPR2, KAT5, LAT2, LHX6, LINC00597, LINC03124, LOC644450, LRFN3, LUZP1, MADD, MAN2A2,
MAP1B, MAP4K5, MBTD1, MDM2, MIIP, MTRF1L, NEK11, NOL10, NOL12, NOP16, NR4A1, PAPPA2, PCM1, PRMT7, RAMP1, RBM42, REC8, RIN1, RNMT, RPL23AP32, RPRM, RPS6KA2, RWDD3, SAFB, SAMD4A,
SCAF4, SLC12A8, SLC47A1, SNAPC2, SPAG4, ST20, STK38L, SYNGR1, TM7SF3, TNFRSF11A, TPM1, TRIM14, TRIM25, TRMT61A, UBOX5, UBXN1, VEGFB, VPS37A, WBP4, XAB2, ZER1, ZNF174, ZNF552, ZNF862

Decreased expression (99):
ACADSB, ADM, APOLD1, B3GNT2, BATF, BCL11B, BPGM, C1orf159, CACNA1H, CD82, CHML, CLDND1, CLUHP3, COX6A2, CWF19L1, DCAF13, DCAF4, DDA1, DHX57, DNAL4, EFNA3, ERCC2, ERF, FAM30A, FAM86C1P,
FBXL15, FKBP10, FNDC3B, GAB2, GALK1, GAMT, GRPR, GTPBP2, H2AC13, HHAT, HMGB3P1, IDI2-AS1, IKZF5, IRAK4, LSM14B, MACO1, MAPK8IP1, MOCS3, MPDU1, MRM1, NEAT1, NRSN2, OAS3, OPLAH, PER1,
PIM1, PLAC1, PLEKHF1, PLEKHM2, POLL, POMT2, PTPRE, RAB23, RAB5C, RNF146, SAMHD1, SAYSD1, SGCG, SGPP1, SH3GLB2, SHARPIN, SLC16A10, SLC25A21, SLC27A6, SLC66A1, SLC8B1, SRD5A3, STIM1, SUV39H2, TARS2,
TEP1, TGFBI, THBS3, TLE5, TMC7, TMEM230, TNFRSF12A, TRPM4, TSC22D4, TSPAN1, TTPAL, UNC119, USP36, VAV1, VGF, WDR4, WDR76, ZBTB38, ZNF254, ZNF324, ZNF34, ZNF37BP, ZNF573, ZNHIT2

Gene set: dinoprostone-6590
